K562 RESVERATROL 1ΜM 24H
Homo sapiens, Enrichr library Sciplex Drug Perturbation Signatures 2025

Set type: genes differentially expressed after treatment with a drug or compound
Resource: https://jaspar.elixir.no/

Up-regulated or higher (500):
ANTXR2 UNK ESRRB CORO1C ACTR3B R3HDM2 HSPA4 BTBD9 PRPF40A MAPKAPK3 FBXO11 ZEB2 PTGES3 TGFB1 GSTCD MACROH2A1 PPCDC ZNF609 ACTR6 RPS8 RBPJ BSG ACACA SLAIN2 RANBP2
TXNRD1 TTC19 ZMYND8 MBOAT2 ATF6 MICU1 FAM178B WT1 MED27 TRAP1 CTBP2 RPS5 PMEPA1 PKM SINHCAF RSRP1 HOMER2 TM9SF2 PRKCB SDHB PUS7 BCAP31 HPRT1 SDCCAG8 GNB1
GATAD2A TMOD3 CSNK1G3 HAT1 GPBP1L1 PIR NIBAN1 PLEC PEX14 ANP32A ATM MLXIP ENSA RALGAPB NQO2 RPL39 ZNF592 SLC25A37 ARHGAP6 PDIA3 PON2 UBA52 UBE2G1 NCOA2 RPL14
SRPK1 TBCE CHD1L PLA2G12A STRN ZFR PFKP TMEM135 PCBD2 GAPDH TLK1 CCDC138 ATAD2B NPEPPS CHD6 DNAJB6 PLAGL1 CTNND2 SND1 FASN ADD3 AK8 TFB1M TPM4 STRN3
H2AZ2 SIK3 SORCS1 SEL1L3 TPM3 AVL9 CIAO1 KHDC4 SFMBT2 RTN4 LCLAT1 SORBS1 MICAL2 HPCAL1 FAM174B PSMA4 MCM7 KPNA6 TRMT11 SESN1 CDK5RAP1 AGO3 SF3A3 PPP1R8 MYO9A
CTSC ACVR2B ADAMTS3 NSRP1 SACS PGRMC2 COP1 F8 KCNH5 CDK12 RIPOR3 TRIM28 POTEF NPR2 GTSF1 CPED1 UROD NPLOC4 TMEM161A MMS22L UBE2G2 PRAME NCLN DNAJC1 LPGAT1
ILKAP MTCL2 UBE2R2 NUP160 NAA25 EIF2S1 STAT5B RAB10 PAXBP1 PPP1R12B PLEKHA5 CNBP ETV5 DRC8 MRPS35 SIMC1 ATAD5 ATP6V0A1 CDC37 SPTB SPAG9 KMT2D CCNT1 SAFB PCGF6
CPSF6 DCTN4 PHIP RCSD1 ANKIB1 HERC4 AMFR MTBP SEPTIN7 SATB2 ATAD2 EFR3A PRDX5 RBM39 FNBP4 MAP3K5 USP47 VTA1 DEPDC5 PAK4 ITCH LRCH1 GABRG3 NDUFB11 SUPT6H
HDAC2 VCP DNAJC6 POLR1A CEP152 ZNF397 SBNO1 RPL38 ATP5F1C KLHL22 E2F3 TANGO6 ZFAND6 VPS33A OLA1 FARS2 MOGS KIF2A SPG11 NFATC2IP KIF18A VPS26A KATNBL1 YY1 PRR16
FHIP1B SERPINB1 NPTN NALF1 NDUFA5 GNAS NCOA6 CATSPERB FXR2 NUP188 STAT5A CARD11 FRYL TMOD1 LOC112694756 RBM6 DDX6 CDKAL1 KBTBD2 EIF3B MRPL24 PKP4 ACBD6 ITFG1 POLA1
TRIM66 UBE2N CSNK2A2 MAN1A1 CA8 TOP6BL HIPK2 MEF2A GALNT5 NT5C3A ALDH5A1 SERBP1 ALKBH1 LIN54 CYBA TSEN2 CSTPP1 ABCC4 PDE6D MBTD1 RPS27 CASC3 SLC25A2 NOL9 PABPC1
PXDN ZNRF1 ZC3HAV1 BRCA1 MZF1 AP3D1 BDP1 TM9SF3 UBE3D TAF15 TFCP2 EYS ANGPT1 MYO3B CDK5RAP2 MYO16 NFE2L2 NKTR WDR62 UTRN ADNP TRAPPC9 ZC3H7A DNAJC11 EMP3
SFXN1 COPB1 MATR3 SH2B3 HS2ST1 KCNQ5 PDE7A DCAF10 MAP4K3 POLE EPM2AIP1 SNX13 COX5B TCF20 STEAP1B NF1 RCOR1 WDR13 PCYT2 USP9X CMBL SHMT1 BLMH NDUFV3 MACO1
PPP2R5C HACD3 SAMD4A XPR1 KANSL1 SMAD2 PCMT1 SMARCC2 CSE1L MCM10 LMBR1 UQCRC2 NR6A1 PRKDC CNNM2 TBC1D9B UBE2H XPO1 PBRM1 RPL37A SRMS PHF21A TCF12 IMMP2L BLVRB
CAPNS1 TMEM167A RPTOR BICD1 ZNF644 HIBADH SAE1 STXBP5 NFATC3 TRIM37 MBNL1 SIL1 PPP3CB HSPG2 PTPN18 MEIOB USP48 ACLY CHST11 NFIA ROCK1 STK38 SLC39A3 AFG2A TPP2
WDR59 RPL31 DHCR24 LSM3 ANAPC16 DCAF6 HNRNPC UBE2B ASAP1 PTPN11 TUSC3 PRKRIP1 DNAJB14 VTI1A POLK TPT1 ASXL2 PIBF1 PPP2R5E ZNF496 EIF3I MYH10 NUP153 DNAJC16 GRIN2D
SNX3 SELENOF QKI KAT6B EXOC3L2 IP6K2 BRIP1 RNF38 ANKRD28 EXOC6 PPP6R3 RAD51B MACROD1 STK24 CLSPN TUT4 MYO1D ARID1A TUBA1B HERC2 HDAC7 ZMYM4 UHMK1 ABCA3 NUP98
BCR EEF1A2 ZFP64 TGFBR3 TAOK3 WDFY3 PDZD8 SLC39A6 ADGRV1 PMS1 R3HDM1 CEP85L GNA12 EP300 PPP4R1 NAE1 COMT TENT4A RAB1A ZCCHC7 FAM133B TSPAN5 NUDT4 ASPH DMD
GATAD2B NUDT5 SPTLC2 RPP38 SLC35D4 SSX2IP SCYL2 ZNF562 SLMAP LATS1 DROSHA SERPINA2 PCDH9 TNRC6B ZNF638 TUBGCP3 GFOD1 ZNRF3 CCDC18 HNRNPA1 CUX1 EGFL7 PARD3B PLOD3 CTTN
ARHGEF6 PPP4R3B MAD1L1 TTC28 INO80D ZFYVE16 TMBIM1 CEP192 EPB41 RPAP2 EVI5 ZFPM2 TAC4 EPC1 CHD1 UBB UBR4 HBG1 CAMTA1 SLC10A7 ZFAND3 SSR4 MRPL1 FAM117A ATRX

Down-regulated or lower (499):
ABCB8, ABCC1, ABHD2, ABHD3, ABHD5, ACAP2, ACBD3, ACIN1, ACTN4, ACTR2, ACTR3C, ACVR1, ADSS2, AFF1, AFF4, AGAP3, AGPS, AHNAK, AKAP11, ALG3, AMBRA1, ANK3, ANKRD11, ANKRD17, ANKRD27,
ANP32B, AP2M1, ARFGEF2, ARHGAP18, ARIH1, ASH1L, ATF7IP, ATF7IP2, ATG5, ATP2A2, ATP2B4, ATRN, ATXN7L1, BAZ1B, BAZ2A, BCAT1, BCL2L1, BICRAL, BIRC6, BMPR1A, BMPR2, BNIP3L, BPNT2, BPTF, BRD2,
BRD4, BRWD1, BST2, BZW2, CAB39, CALN1, CANX, CAPZA2, CARS1, CASS4, CBFA2T2, CBFA2T3, CBL, CBX3, CBX5, CCDC14, CCDC57, CCDC88A, CCND3, CCNL2, CD59, CDC14A, CDC27, CDC42BPA, CDCP1,
CDH12, CENATAC, CENPP, CEP57, CEP57L1, CERS6, CFAP161, CFLAR, CHCHD3, CHD9, CHKA, CHMP4B, CKAP5, CLASP1, CLIC4, CLINT1, CNOT2, CNST, COA1, COMMD10, CREB3L2, CREBBP, CRKL, CRLF3, CSNK1D,
CTNNA1, CUL3, CWC22, CXXC5, CYREN, DDHD1, DDI2, DDX46, DDX5, DDX56, DFFA, DIP2A, DLGAP3, DLGAP5, DMTF1, DMXL1, DNA2, DNAJC10, DNAJC5, DNAJC7, DNASE2, DOCK11, DOCK8, DOK7, DSTYK,
DYNLRB1, ECPAS, EEA1, EEF2, EEF2K, EIF2S2, EIF4EBP2, EIF4G1, EIF4G3, EIF5B, ELOF1, ELOVL5, ELP4, EMC3, ENOSF1, EPRS1, ERC1, ERC2, ERCC8, ESRRA, ESYT2, EXOSC1, EZH2, EZR, FAM168B,
FANCA, FBH1, FBXL2, FBXO28, FGF13, FNDC3B, FOXJ3, GART, GATA1, GATD1, GDA, GFPT1, GLG1, GLMN, GNAQ, GNGT1, GNPDA1, GPBP1, GSK3B, GSPT1, GSTP1, GTF2F1, GTF3C2, GYPE, H2BC8,
HBE1, HBZ, HEATR1, HELZ, HIC2, HIP1, HLCS, HMGCR, HNRNPU, HOXB4, HPS5, HSP90AA1, HSP90AB1, HSP90B1, HSPA9, IARS1, IFT172, IFT88, IGF2BP2, IKBKB, IPO9, ITFG2, ITGB1, ITSN2, JARID2,
JMJD1C, KCNH2, KDM5A, KDM6A, KIF14, KLHL23, KMT2A, KMT2C, KMT2E, KPNB1, KRIT1, KSR1, KYNU, LAMP2, LARP1, LBR, LCORL, LIN28B, LIN9, LMNB1, LPIN1, LSM12, LTBP4, MAML2, MAN1A2,
MAN2A1, MAP1B, MAP4, MAPK6, MBD4, MBD5, MCCC1, MCU, MDH2, MED13L, MED15, MEIS2, METAP1, METTL2B, MIDN, MINDY2, MMAB, MMS19, MON2, MRPL37, MRRF, MRTO4, MTF2, MTHFR, MYB,
MYO18B, MYO9B, NAA35, NBEAL1, NCAM2, NCK2, NCOA1, NDC1, NDFIP1, NDUFS5, NEBL, NFYC, NMT1, NMU, NOL4L, NRF1, NSD1, NT5C2, NT5DC3, NUDC, NUFIP2, NUP107, NUP42, NUSAP1, OAZ1,
OGDH, OGT, ORAI2, OSBPL9, P2RX1, P4HA1, P4HB, PAN3, PAPSS1, PARD3, PCED1B, PDE3B, PDE4A, PDIA6, PDLIM5, PGK1, PGPEP1, PHACTR4, PHTF2, PI4KA, PICALM, PIK3C2A, PIKFYVE, PIP5K1B, PKIB,
PKNOX1, PLCL1, PLOD1, PNPLA8, PPA1, PPHLN1, PPM1E, PPP1R12A, PPP6R2, PRELID2, PRKCA, PRKCSH, PRKX, PRMT3, PRPSAP2, PSMA1, PSMB7, PSMD13, PSME4, PTP4A2, PTPN2, PTPRB, PTPRJ, PTPRR, PUM1,
PUS7L, RAB3GAP2, RAB7A, RAD21, RAI14, RANBP1, RASA2, RB1CC1, RBM15, RBM19, RBM20, RCC1, REEP3, RELN, RERE, RFC2, RHAG, RHCE, RHOT1, RLF, RNF111, RNF130, RNF157, ROCK2, RPL10A,
RPL11, RPL18, RPL19, RPL27A, RPL28, RPL29, RPL30, RPL6, RPRD2, RPS11, RPS12, RREB1, RSF1, RSL24D1, RTF2, RUFY2, RUNX1, RUSF1, S100PBP, SCAI, SCYL1, SEC14L1, SEH1L, SENP1, SENP5,
SENP6, SEPTIN6, SETD5, SLA2, SLC12A2, SLC16A1, SLC1A5, SLC22A4, SLC25A15, SLC25A16, SLC25A21, SLC2A3, SLC38A1, SLC39A11, SLC44A5, SLC7A11, SLCO2B1, SMAP2, SMARCAD1, SMC1A, SMG1, SNRNP70, SNRPB, SNX8, SOAT1,
SOS1, SP3, SPATS2, SPIDR, SPPL3, SPTBN1, SRFBP1, SRPK2, SRRM2, SRSF10, SSBP3, SSH2, ST3GAL1, ST3GAL3, STAG2, SUMF1, SYK, SYNCRIP, TAF12, TAPBP, TASOR, TBC1D5, TBK1, TCF25, TENM1,
TENT2, TET1, TFRC, TLN1, TMBIM6, TMEM131, TMEM41B, TMEM63A, TNIK, TNPO1, TNPO2, TNPO3, TOP1, TOP2B, TOPBP1, TPD52L1, TPR, TRAPPC8, TRIM24, TRIM33, TRIP12, TRPM7, TTC17, TTC3, TUBB,
TXNDC12, TYW1, UBAC1, UBAC2, UBC, UBE2D2, UBE2L3, UBE2O, UBN2, UBP1, UBR3, UBR5, UBXN4, UBXN7, UCK2, USP15, USP33, USP34, USP7, VAPA, VCL, VDAC2, VMP1, VPS13A, VPS35,
VPS54, VPS72, VWDE, WARS1, WASF2, WDR20, WDR33, WDR4, WWOX, XPOT, XRCC5, XRCC6, YARS1, YIPF6, ZBTB11, ZBTB20, ZC3H4, ZDHHC5, ZMPSTE24, ZNF146, ZNF292, ZNF627, ZNF791, ZSCAN5A
